Silenced gene: TRIM62
Species: Homo sapiens
Database: CM4AI KOLF21J CRISPRi Gene Perturbation Atlas, Harmonizome

Up-regulated genes (260):
SAG, DPP6, CD53, HUS1B, FGFR2, TTYH1, AMDHD1, ZFYVE19, PFN4, SLC22A8, BGLAP, CCNK, B3GNT6, CXCL2, RNF113B, WDFY4, NBPF26, CFAP47, RAB11FIP1, CCDC42, MRPL9, CLPS, FGD5, STAB1, CRYBB3,
KCNA7, ABI3, SRL, MESP1, CDK5RAP3, CCNG1, C18orf63, NAA11, THSD8, WDR93, TNS2, AURKC, FGF16, GSDME, CST11, GNAT1, GAB3, SLC25A34, SMR3B, NHLH1, NTRK2, KLK7, FCGR2A, MUC22, C2orf72,
KIAA1210, SLC39A4, STMN4, MRPL13, LGALS8, RFPL2, SMIM31, CFAP97D2, SLC6A12, SEC14L3, MAP3K7CL, SOWAHB, KCNA6, TTC36, SLC38A3, CD164L2, DTD2, PRSS22, ZNF221, ERAS, SNTB2, AGAP2, GCOM1, MINAR1, CCDC184,
SKA1, HAVCR1, ADAM7, ACKR3, NPY2R, SERPINA5, LY6G6C, TMEM217, PRB2, CUL4B, SYT15, GJA5, FGF19, GPRASP1, NPFF, GMNC, DEF8, ACADL, XYLT1, SPMIP9, AP2M1, OPA1, SEC16A, VAX2, AKAP14,
CORO1C, BTC, ERFE, DUSP28, ARL13A, CAMK4, MEIG1, OVGP1, NUTM2B, RGPD5, MAGEB2, PROM1, RAB42, FPR2, GPR149, BDKRB1, MYEOV, HK3, CPLX4, NECTIN4, NEU4, CASP4, ZNF417, TSSK4, PATL1,
CACNA1S, ZNF492, IGF1, CFAP53, PCDHA3, POTEF, CFP, RB1CC1, FNDC9, TRARG1, ENOX1, LIPC, EBF4, P2RY13, SEC11C, GPR17, HMGB4, SCNN1D, FBXO30, GOLGA8R, GALNT15, TBC1D28, CYP2D6, TUBA4B, TNFRSF6B,
PRDX5, FOXD1, TMEM53, UPK3A, RFX6, TMEM270, MIEF1, UPK1B, ENTPD2, BPIFC, ZC3H11C, RAMP3, ITGA10, FBXW12, FAT3, EFEMP2, WFDC1, SPINK6, REXO1, PON1, C2CD4D, GOLGA8K, PCDH19, KLK4, CYP4A22,
OLFM4, ARHGAP8, TRPC6, ABTB1, PDE7B, C1QTNF2, CXCR6, PTPN18, VSTM2L, COQ8A, MYH3, TFPT, VWA3B, WNT4, NAA80, ESPN, HLA-DPA1, EVI2A, UBE2M, PTPN20, FRMD7, MS4A12, PLCL1, SSTR3, FRK,
FNDC8, MAB21L3, LRRC24, S100Z, ETNK2, ISL2, KASH5, PAGE2B, SLC17A7, CHRNA6, B3GNT9, PRR14, MPO, OR11H4, LELP1, IL36R, LRRD1, C2CD4B, TTF2, PXT1, LRRC25, MSX2, GOLGA6A, VSIG1, FNDC1,
ALOXE3, PLK1, CDHR4, RHCG, SLC7A6, PELO, HDLBP, COL20A1, ACADM, SERTAD2, ARSJ, C6orf15, PPP1R3G, AHSG, C3orf80, TRIL, GRIA1, CCDC121, CTF1, CXCL1, SLC22A13, PROCR, OIT3, FKBP11, ZNF99,
DYTN, PACSIN1, SPRR2A, SLC6A5, POU5F2, LIPJ, CRX, BNIP5, RSPH6A, IL1B
